# ERBB3 knockdown 96h HEPG2

Organism: Homo sapiens
Source: Enrichr library L1000 Kinase and GPCR Perturbations
Set type: genes differentially expressed after knockdown, knockout, mutation or overexpression of the named gene
Resource: https://clue.io/

Up-regulated or higher (300):
AAGAB, AAMDC, ABHD8, ACVR1B, ADAM3A, ADAM5, ADAMTS13, ADCK2, ADGB, AGAP2, AGGF1, AKIRIN2-AS1, ALPP, ANKRD26, ANKS1B, APBB3, ARNT, ATF6B, ATF7, ATG3, AVPR2, BACE2, BAIAP3, BBC3, BICRA,
C1orf35, C5AR2, CASP10, CC2D1A, CCDC144A, CCT8L2, CDH20, CDH22, CDK3, CDKL1, CDKL5, CEP152, CEP290, CFAP43, CFAP44, CFAP70, CIB2, CLCN1, CLDN14, CNGB1, CPLANE2, CREBBP, CRHR1, CTRL, CYP2A7P1,
CYP2D6, CYP2U1, CYTH1, DDR1-DT, DHX34, DIAPH2-AS1, DKFZP434C153, DLGAP2, DMC1, DNAH3, DNAH9, DNAJC28, DNASE1, DOK2, DPYSL4, DRD2, EEA1, EFCAB6, EFR3B, ELK4, EMX1, EPB41L5, EPOR, ERMAP, ESRRA,
ESS2, FAT2, FBXO22, FLT4, FSCN2, FSTL4, GABARAPL3, GABRA4, GARNL3, GDPD5, GEMIN7, GLP1R, GOLGA6A, GPATCH2L, GPR75, GPRC5D, GRK3, GSTT4, GUCY1A2, GUCY2C, H3C8, HCG4, HCN4, HDGFL3, HS3ST3B1,
HSPB1, HYDIN, IFNA6, IKZF3, INKA2, ITFG1, IVD, KCNB2, KCNH4, KCNIP1, KCNJ5, KIF17, KIF24, KIF25-AS1, KLF17P1, KLF8, KLHL12, KMT2D, KRT83, L3MBTL1, LANCL2, LFNG, LOC100130331, LOC100130741, LOC100131510,
LOC100287483, LOC646934, LRRC37BP1, LRRN2, MAGEB3, MAGIX, MAGOH2P, MAPK11, MAU2, MC5R, MGAT5, MGC13053, MKRN3, MKRN7P, MLL4, MPPED1, MRM1, MROH7, MTMR10, MTMR3, MTMR4, MYEF2, MYL10, MYO7B, NCOR2,
NECTIN1, NENF, NEU2, NEURL1, NEUROD4, NEUROG1, NGB, NOS1, NPHP1, NPY4R, NR2C1, NSD1, NXF2, NYX, OGFR, ONECUT1, OR7E24, OSBP, OSBPL7, OTUD7B, PAK1, PAX3, PCDH11X, PCDHA3, PCDHB1,
PCDHB17P, PCDHGA11, PCNX2, PDCD1, PDE7B, PDGFB, PDPR, PEX16, PIWIL1, PIWIL2, PKD1L1-AS1, PLCB2, PLCH2, PMS2P4, PNLIPRP1, PPARA, PRO2012, PROP1, PRY, PVT1, RAB40C, RAP1A, RAPGEF3, RBMY2FP, RFPL1,
RFXAP, RGS6, RHO, RIOK2, RNF6, RNLS, ROBO3, RORB, RPL21, RPL23AP53, RPL27, RPL30, RPL32, RPL37, RPL41, RPL9, RPLP1, RPS12, RPS14, RPS18, RPS23, RPS28, RPS4X, RRH, RUNX2,
S1PR2, SCAND2P, SEMA3D, SIK2, SLC12A4, SLC25A16, SLC25A30, SLC2A11, SLC39A9, SLC4A5, SLC6A11, SLCO1A2, SNAPC2, SNPH, SP2, SPACA1, SPICE1, SPN, SRRT, STRN, SULT1E1, TAF7L, TAL1, TAPT1, TAS2R14,
TBR1, TBX4, TBXA2R, TCF20, TCL6, TECTA, TEX12, TEX13A, TIMM44, TIMM8A, TMEM94, TMLHE, TOP3B, TPT1, TRAF6, TRIM23, TRIP11, TRMT44, TRMU, TSHZ2, TTC22, UBXN1, ULBP1, URGCP, USP49,
UTP25, VHL, VN1R1, VPS39, WIF1, WRN, YJU2B, ZBTB33, ZBTB39, ZBTB7A, ZIC4, ZKSCAN5, ZNF174, ZNF224, ZNF287, ZNF362, ZNF384, ZNF442, ZNF460, ZNF484, ZNF613, ZNF695, ZNF770, ZNF79, ZSCAN2

Down-regulated or lower (300):
AAR2, ACKR2, ACTB, ACTG1, ACTR1B, ADAMTS2, ADRA1D, ADRB1, ALKBH1, ALLC, ANGPTL7, ANK2, ANXA2P1, ANXA2P3, AP5S1, APBB1, APOL5, ARFIP1, ARHGAP17, ARL5A, ART1, ASB1, ASPHD1, ATP11A, ATP1B4,
ATP6V1D, BCL9, BFSP2, BLTP1, BMP10, BMP3, BTN1A1, C1GALT1C1, CACNG1, CALM2, CAMK2N1, CAV3, CD84, CDH19, CDK5RAP2, CDKAL1, CDKN2A-AS1, CER1, CFL1, CHAT, CHRD, CHRM4, CHRM5, CHST11, CINP,
CLPP, CLTA, CMA1, CMKLR1, CNDP2, COL19A1, CPED1, CPN1, CRACDL, CRNKL1, CRX, CRYBA4, CSTF3, CTDSPL, CUL5, DCAF10, DCTD, DCTN1, DDX47, DEAF1, DENND6B, DGCR11, DGUOK, DHX8, DKFZP434A062,
DLG2, DNAJB12, DOK3, DOK4, DPY19L1, DRD5, DUSP13B, DYM, DYNLT3, EDA, EFNA2, EFNA5, EGLN1, EIF6, ELOVL6, ERBB3, ETV4, EVC, EXOSC2, EXTL2, FASLG, FGF16, FMO1, FN1, FOXB1,
FOXD2, FOXD3, FPR1, FRS3, GABRB2, GABRR2, GAD2, GCNT2, GDF11, GET1, GFRA3, GHSR, GIPR, GLMN, GLRA1, GP6, GPN1, GPR107, GPR37L1, GRID2, GRIK3, GRM4, GUCA1B, GUCY2F, H2AP,
H6PD, HAND2, HEYL, HLA-DOA, HR44, HTR1A, HTR6, IL4, IPPK, IQSEC2, ITGB5, KCNA1, KCNA3, KCNC1, KDSR, KLHL23, KLRG1, KPLCE, KRT18, KRT36, KRT8P12, LAMA4, LGALS1, LIMD1, LINC00474,
LLPH, LOC100127972, LOC100131532, LOC729164, LPAR4, LRTM1, MAG, MAP1LC3C, MAPK4, MC3R, MCFD2, MED20, MED8, MIR622, MKKS, MPZ, MPZL1, MT1X, MTMR8, MTSS2, MYCNOS, MYOZ1, NAA80, NAGLU, NCKIPSD,
NCR1, NGFR, NIN, NOL4, NOVA1, NPAP1, NTNG1, OCM2, OLAH, OPRD1, OR10H2, OR11A1, OR2F1, OR2S2, OR7A17, OVOL1, P3H4, PART1, PCBP3, PCNA, PCNP, PCSK6, PCYT1B, PDZRN4, PFN1,
PHLPP2, PIGO, PLA2G2E, PLEKHG6, PLSCR3, POLR2C, POMGNT1, POU3F4, PPFIA3, PPIA, PPIAL4A, PPP2R5D, PPP3CB, PPP6R3, PPT2, PRAMEF12, PRCP, PRDM11, PROS1, PSMB5, PSMD13, PSMD2, PSPN, PTGER3, QPCTL,
QTGAL, RAB30, RABIF, RCVRN, REXO4, RMDN3, RPL23, RPS16, RPS19, RPS4Y1, RPS6, RRP1B, RSPH14, RUFY3, RXRG, RYR2, SARDH, SCN1B, SEMA3B, SF3B3, SHPK, SLC18A3, SLC19A4P, SLC22A3, SLC38A2,
SLC39A1, SLC66A3, SLC9A5, SMAD4, SMARCD1, SORBS1, SOX10, SOX14, SPCS3, SPTAN1, ST8SIA2, STAG2, STIM1, STX2, SUMO1, SZRD1, TBL1Y, TBXAS1, TCP10L3, TEDAR, TEP1, THOC5, TIA1, TIMP1, TMA16,
TMC7, TMED10, TNK2, TNS2, TNXB, TOMM22, TRAPPC8, TRD, TRIM3, TRPC7, TTC39A, TUBA1B, TUBA1C, TUBA3C, TUBB3, UNC5C, UNC93A, USP19, USP24, VDAC1, VIPR2, VWA7, ZMYM3, ZNF24, ZNF710
